Gene list: LJP006 BT20 24H-BMS-345541-3.33
Species: Homo sapiens
Database: Enrichr library LINCS L1000 Chem Pert
Set type: genes differentially expressed after treatment with a drug or compound
Resource: https://clue.io/

Up-regulated or higher (42):
- HBB (hemoglobin subunit beta)
- GPNMB (glycoprotein nmb)
- EFS (embryonal Fyn-associated substrate)
- GNAI1 (G protein subunit alpha i1)
- PRG2 (proteoglycan 2, pro eosinophil major basic protein)
- G0S2 (G0/G1 switch 2)
- HTRA1 (HtrA serine peptidase 1)
- LSM5 (LSM5 homolog, U6 small nuclear RNA and mRNA degradation associated)
- CA2 (carbonic anhydrase 2)
- ANPEP (alanyl aminopeptidase, membrane)
- KCNH2 (potassium voltage-gated channel subfamily H member 2)
- GLRX (glutaredoxin)
- SOX11 (SRY-box transcription factor 11)
- NPY1R (neuropeptide Y receptor Y1)
- RTN3 (reticulon 3)
- CHAC1 (ChaC glutathione specific gamma-glutamylcyclotransferase 1)
- LTF (lactotransferrin)
- PLOD2 (procollagen-lysine,2-oxoglutarate 5-dioxygenase 2)
- AQP3 (aquaporin 3 (Gill blood group))
- ASNS (asparagine synthetase (glutamine-hydrolyzing))
- AQP8 (aquaporin 8)
- NELL2 (neural EGFL like 2)
- CA12 (carbonic anhydrase 12)
- ZNF331 (zinc finger protein 331)
- UGDH (UDP-glucose 6-dehydrogenase)
- RAP1GAP (RAP1 GTPase activating protein)
- HBD (hemoglobin subunit delta)
- EPCAM (epithelial cell adhesion molecule)
- TMEM158 (transmembrane protein 158)
- IGHM (immunoglobulin heavy constant mu)
- MMP12 (matrix metallopeptidase 12)
- IL1R2 (interleukin 1 receptor type 2)
- POSTN (periostin)
- CCND2 (cyclin D2)
- CA1 (carbonic anhydrase 1)
- SERPING1 (serpin family G member 1)
- FCGBP (Fc gamma binding protein)
- TCF4 (transcription factor 4)
- VEGFA (vascular endothelial growth factor A)
- CPA3 (carboxypeptidase A3)
- MT1M (metallothionein 1M)
- CD93 (CD93 molecule)

Down-regulated or lower (23):
- ABAT (4-aminobutyrate aminotransferase)
- ADIRF (adipogenesis regulatory factor)
- AKR7A2 (aldo-keto reductase family 7 member A2)
- CD24 (CD24 molecule)
- CFD (complement factor D)
- CREB1 (cAMP responsive element binding protein 1)
- CYBA (cytochrome b-245 alpha chain)
- CYP2B7P (cytochrome P450 family 2 subfamily B member 7, pseudogene)
- DHRS2 (dehydrogenase/reductase 2)
- DUSP10 (dual specificity phosphatase 10)
- EGFR (epidermal growth factor receptor)
- ID1 (inhibitor of DNA binding 1)
- IGFBP5 (insulin like growth factor binding protein 5)
- LAPTM4B (lysosomal protein transmembrane 4 beta)
- LSR (lipolysis stimulated lipoprotein receptor)
- LY6E (lymphocyte antigen 6 family member E)
- NIPSNAP1 (nipsnap homolog 1)
- NQO1 (NAD(P)H quinone dehydrogenase 1)
- NXN (nucleoredoxin)
- RFC5 (replication factor C subunit 5)
- RHOB (ras homolog family member B)
- SOX4 (SRY-box transcription factor 4)
- STK26 (serine/threonine kinase 26)
